cytarabine, EC50, 1 d 6253 human GSE6930 sample 3373
Homo sapiens, Enrichr library Drug Perturbations from GEO

Study: GSE6930
Set type: genes differentially expressed after treatment with a drug or compound
Resource: http://www.ncbi.nlm.nih.gov/geo/

Up-regulated or higher (261):
ABHD3, ACADM, ACTA2, AKR7A2, ALDH9A1, ANP32B, APOBEC3B, ARG2, ARHGAP29, ARMCX3, ARMCX6, ASNSD1, ATP1B3, ATP5F1E, ATP5ME, ATP5MG, ATP5MJ, ATP5PF, AURKAIP1, BBS4, BDH2, BEX3, BLCAP, BZW2, C5orf15,
CCND1, CD63, CDIPT, CDK2AP1, CEBPB, CENPU, CFL1, CIRBP, CISD1, CKAP4, CMC4, COPB1, COPS3, COX5A, COX6C, COX7A2, COX7B, COXFA4, CRA, CRELD2, CSPG5, CSRP2, CYCS, DCHS1, DDAH1,
DDX24, DEGS1, DEK, DENR, DHFR, DKFZP564C152, DNAJC12, DNTTIP2, DPM1, DPYSL2, DROSHA, DTL, DUT, DYNC1I2, DYNLL1, DYNLT3, EBNA1BP2, ECHS1, ECM1, EDF1, ERH, ESF1, FANCG, FANCI, FAT1,
FAU, FBXO5, FEN1, FKBP9, FTH1P5, FUCA1, GABARAPL3, GCSH, GGCT, GINS1, GINS2, GLG1, GLRX, GLRX5, GLYR1, GNG5, GPX1, GRP, GSS, GTF3A, GUSB, HDLBP, HELLS, HIF1A, HMGN1,
HMGN3, HOOK1, HOXC6, HPF1, HSP90AA1, HSPB1, IFT25, IRAK1, ISCU, ITGAE, JUND, KARS1, KHDC4, KRT18, LAPTM4A, LBH, LRPAP1, LSM3, LUC7L3, MACROH2A1, MBD4, MDH1, MEA1, MEST, METTL9,
MIB1, MKNK2, MLEC, MLLT11, MMP1, MOAP1, MORF4L2, MRPS17, MSX1, MTCH1, MTHFD1, MYBL2, MYH10, MYL12B, MYL6, NANS, NDUFB1, NDUFB11, NDUFB2, NDUFC1, NDUFS5, NELL2, NIBAN1, NME2, NOP53,
NOSIP, NR0B1, NUCB2, NUCKS1, NUSAP1, OAT, OLA1, ORC6, PABPC3, PCLAF, PEA15, PGAM1, PITPNB, PKIG, POLD3, POLDIP2, PPM1F, PRKCB, PSMA4, PSMC1, PSME2, PSMG1, RAB13, RAB5IF, RAD51AP1,
RAE1, RBBP7, RCN1, REPIN1, RFC4, RGL1, RPL21, RPL27, RPL32, RPL34, RPL36, RPL39, RPL9, RPLP1, RPN2, RPS13, RPS20, RPS21, RPS24, RPS25, RPS27A, RPS28, RPS29, RPS9, RPSA,
RRM2, RUSC1, RWDD1, SAC3D1, SARAF, SCRIB, SEC61B, SEPTIN2, SERPINE2, SF3A2, SIGLEC15, SKP2, SLC24A3, SLC26A2, SLIRP, SMAGP, SNRPD3, SNRPE, SNRPF, SNRPG, SRP19, SSR1, STEAP1, STRA13, SUCLG1,
SULT1C4, SV2A, TALDO1, TAX1BP3, TCEAL9, TCF12, THOC7, TIPRL, TMA7, TMEM106C, TMEM258, TMSB15A, TNFAIP6, TNPO1, TRIB1, TSC22D1, TSPAN13, TUBA1A, TUBA1C, TUBB2B, TUBB6, TXNL1, UBE2A, UCHL1, UFM1,
UQCR11, USP11, VAPA, VBP1, VOPP1, VWA5A, XPNPEP1, YPEL5, YWHAB, ZNF106, ZWINT

Down-regulated or lower (339):
DCLRE1A, MIF, IRS2, SLC25A3, RBM14, ACTG1, HSP90AB1, GSTO1, HIRA, POLR2B, DLST, PSMD7, CCT7, MRPL17, PPID, COPS7A, RCC1, RACK1, LAMTOR5, TKT, APIP, NCAPD2, RBMX, C8orf33, MAK16,
BTF3, TIPARP, PNMA1, EIF3D, IARS1, EIF3B, PTBP1, ZNF207, STOML2, ODC1, SLC38A2, EIF3E, DKC1, SNRNP40, HAX1, UBE2C, TXNRD1, UTP6, PNRC2, PSMA3, TIMP1, TXNDC5, H1-10, DDX17, SNRPB,
ATP5F1B, CSTB, TUBB4B, MGST3, WDR12, CCNA2, CORO1C, NAE1, VDAC1, NPIPA1, XPOT, HNRNPM, NR2F2, PCBP1, PDCD6IP, PPP1R8, CDCA8, SFPQ, INTS13, SH2B3, CCN2, HNRNPAB, HNRNPA2B1, PFN1, SLC20A1,
MRPL42, KIF14, FAM168B, LARP1, TRIM44, TMEM123, CENPE, CCNB2, ATP6V1B2, TPX2, CCNJ, HSPA8, RPL29, SEC61G, PPP1CC, EPB41L2, ARPC5, UBE2N, FLI1, CDC20, EMG1, TARS1, PRC1, EIF5, CTCF,
GDI2, ATF4, ARF1, APEX1, SGK1, EIF4B, MYC, CITED2, PSMA1, FSCN1, SERPINH1, SNRPD2, NDUFV2, TSLIG3A, RGS2, RSL24D1, MAT2A, RHOA, STIP1, POGK, AK6, IMP3, CS, PLK1, DHX15,
RPL10A, CLIC1, BANF1, NCKAP1, PTGES3, SNRPB2, PDGFC, C19orf53, PSAT1, SRSF2, BUB3, SRSF4, ID3, ASPM, CDK4, SARS1, RPL27A, STRAP, CLTC, DDX18, PPA1, CNN3, ZNF532, ERP29, COA4,
YWHAE, PSMB7, ZFAND5, MRPL3, TGIF1, SINHCAF, CDCA3, EEF2, BASP1, ME2, RPF1, EIF2S3, YBX1, RARS1, RPL18A, FAM171A1, SLC25A6, RACGAP1, ACTB, COX6B1, SRSF3, TNKS2, EIF4A1, CEP55, DLX2,
CKAP5, PSMD6, FNBP4, RPL12, DDX1, SPDL1, DNAAF5, CCT5, GNB1, DBI, GABARAPL2, CENPF, GINS4, CHORDC1, NAT10, ETFA, HNRNPC, CANX, IER2, TMX2, UBE2S, CDKN3, ARL6IP1, ENO1, SRSF6,
CDCA4, VDAC2, POLR3K, BUB1B, ESYT1, NDUFA9, MCM7, TUBB, GAPDH, NME1, NDUFB4, ID1, DDX47, DDX3X, YWHAZ, DDX21, TIMM10, HSPE1, CCT4, AMD1, PSMA5, RPS16, PGD, GOLM1, AP2M1,
SNX5, ID2, SCAF8, UBC, ARCN1, NOP10, HSPD1, IDI1, SLC7A5, PHB2, MAN2A1, DRG1, KDM1A, UBE2L3, TMBIM6, AARS1, PFDN2, CENPA, EIF3H, H3-3B, EIF1, SCD, ZNF146, ILF2, NME4,
RPL11, KPNA2, PTK2, SRSF1, RPL4, AURKA, DNM1L, MSMO1, RUVBL1, SOX11, VIM, DHCR24, TOP1, HMMR, PRMT5, EIF3I, TIMM23, HNRNPH3, PSMD3, ATP2A2, AHSA1, CCT3, PUM3, HNRNPR, ATP1A1,
RBM39, CFAP20, H3-3A, KIF20A, RPL3, NOL9, MRPL15, NPTN, HNRNPA0, NPY1R, NONO, FDFT1, OLFML3, CCNB1, EIF3C, POLR3E, DDX39A, CCT2, HEATR1, HSPA1A, EIF2S2, CCT8, ALDH18A1, LRPPRC, PAPSS1,
TENT4A, ST13, TOMM20, RRS1, AHCY, H4C3, DCTN6, GNG12, MTCH2, SRSF9, TRMT5, NSA2, XRCC5, DLGAP5, UCK2, METAP1, CAPRIN1, VCP, PDIA3, PEDS1-UBE2V1, TUBB3, TUG1, PUF60, PABPC4, PNN,
HNRNPU, SMC4, UBE2D3, SELENOT, CKS2, TOMM22, PNO1, WDR77, NDEL1, HJURP, CYC1, ANAPC1, FUS, PTTG1
